# MGS1257 Murine gastroc age24mo v age10wk GSE52550

Organism: Mus musculus
Source: Enrichr library SysMyo Muscle Gene Sets
Set type: genes differentially expressed in disease samples or models against controls
Resource: http://sys-myo.rhcloud.com/

Up-regulated or higher (163):
2310040G07Rik, 2810032G03Rik, Acsl6, Ahnak2, Ampd3, Amy1, Ankrd1, Ankrd28, Anp32e, Anxa4, Arfgap3, Arhgap44, Arpp19, Atp6v1d, Bcap29, Bltp3b, Bpgm, Cacng1, Camk2b, Cap2, Casp12, Casp4, Ccn1, Ccndbp1, Cfap36,
Chchd6, Chia1, Chrna1, Col7a1, Cpne2, Cry2, Cryab, Ctxn3, Cyfip2, Cyld, Cyp1a1, Dhrs1, Dnttip2, Eda2r, Egf, Eif3e, Emc4, Erbin, Fam174b, Fam241b, Fbxo32, Fhl1, Filip1, Flii, Gabarapl1,
Gadd45a, Gca, Gprc5b, Guk1, Hcfc1r1, Hdac4, Hook1, Hprt1, Hsd17b7, Hspa5, Hspb8, Htatip2, Ifi27, Ighg2c, Immt, Irx3, Itpr1, Kars1, Kcnab1, Krt18, Lgals3, Lgmn, Lonp2, Lonrf1, Lrrc2,
Fez1, Maged2, Manf, Maob, Map4, Mib1, Micall1, Micu2, Mllt11, Mrpl9, Musk, Mustn1, Mvp, Myf6, Myh3, Myl12a, Myl9, Mymx, Myo5a, Naa50, Nat1, Neat1, Nek6, Nipa1, Nmrk2,
Ociad2, P4hb, Pde8a, Pdk4, Pkp2, Plekha5, Plekhb1, Plekhh1, Plpp1, Popdc1, Prdx5, Psmb4, Psmd4, Psmd8, Rab11fip5, Rab18, Rab40b, Rai14, Retreg1, Rgcc, Rhpn2, Riok3, Rpa1, Rras, Runx1,
Saraf, Slc29a1, Slc35f5, Slf1, Sln, Smpx, Smyd2, Snap47, Snd1, Spint2, Sqstm1, Srxn1, Ssu72, Stab2, Stau2, Supt3, Supt5, Svil, Sync, Syngr1, Tecr, Tekt1, Tmed10, Tmem140, Tmem141,
Tmem37, Tpd52l1, Trp63, Tubb6, Uba5, Ubxn4, Ucp3, Use1, Vwa5a, Zc3h15, Zdhhc4, Zranb3, Zwint

Study: GSE52550
